Silenced gene: GARRE1
Species: Homo sapiens
Database: CM4AI KOLF21J CRISPRi Gene Perturbation Atlas, Harmonizome

Up-regulated genes (241):
ACER1, ACKR2, ADAM7, ADGB, ADGRG7, AGL, AHSG, ALOX15, AMIGO1, ANKRD37, ANO3, ANXA1, APOM, ARHGAP20, ARHGAP40, ARL14EPL, ARL5C, ARMC12, ATOH8, ATP10B, ATP13A5, ATP2B3, AVPR1B, BDKRB2, BEST3,
BLOC1S3, BSPH1, BTG4, C19orf67, C19orf73, C1QTNF9B, C8orf74, CASP4, CBLIF, CCDC127, CCDC178, CD38, CD3D, CDH26, CDHR4, CDK1, CDK20, CDKN2C, CEP72, CFAP97D2, CHCHD4, CIART, CIMIP2A, CMKLR1, CNTN6,
COX7B2, COX8C, CPHXL2, CSNK2A3, CTF1, CTSS, CYP27B1, DDX49, DEFB131B, DIRAS3, DLK1, DMRTC1B, DPEP1, DPEP2, DQX1, DRICH1, DSG1, DYRK1A, EPHB4, ETFRF1, EVPLL, EXOC3L1, EXTL1, FADS6, FAM228A,
FCN3, FDX1, FMO1, FMO2, FXYD2, GABRB1, GBP4, GDF6, GDF7, GJB5, GLRB, GMFG, GNAQ, GNGT2, GNRH1, GPAA1, GPATCH3, GPR150, GPR61, GPR83, GSC2, GSTT2B, GUCY1A1, GZMA, HACD4,
HCLS1, HDAC7, HGD, HIGD2A, HJURP, HLA-DOB, HLA-G, HMG20B, HPR, HPX, HSD11B1, IGFL3, IGFN1, IL17B, IL18R1, IL6, ISL2, ITLN2, ITPR3, JAML, KIF18B, KLHDC8B, KLK15, KLRF1, KRT8,
KY, LANCL3, LDB3, LGALS4, LGALS7B, LILRB3, LOC124906010, LRRC24, LRRC53, LSS, LY6L, LY86, MACROD1, MAGEA4, MARCOL, MBLAC1, MISP3, MOGAT3, MPEG1, MRPL12, MTO1, MUL1, MYO9A, NACA2, NAPSA,
NCR3LG1, NECTIN4, NFE2, NFILZ, NIPSNAP3B, NKAPL, NKX3-1, NUPR1, NWD1, OAZ3, OR2A7, OR2AT4, OR9H1, OTOGL, OXGR1, PAK2, PCDHB9, PCDHGA2, PDE6C, PDE7B, PICALM, PKP1, PLAAT2, PLCH2, PNLIPRP2,
PRB1, PRB2, PRDM5, PTPRE, PXT1, QRFP, RAD21L1, RAG2, RAMACL, RNF112, S100Z, SCRT2, SH2D6, SIT1, SKA3, SLC17A8, SLC23A3, SLC46A2, SLC51B, SLC5A9, SLC6A1, SMIM22, SMLR1, SOX18, SPAM1,
SPDYE16, SPMIP10, STARD3NL, STMN4, SURF6, SYT15, TATDN2, TBATA, TBC1D26, TF, TGM5, THUMPD3, TMC3, TMEM100, TNFRSF18, TNFSF13, TOP3A, TRAPPC11, TRIM7, TRPC5OS, TTC9, UCP3, UGT2A1, UNC5A, UPK2,
VMO1, VWC2, WFDC13, WNT16, XKR3, XRCC1, ZACN, ZAR1, ZC3H11B, ZGLP1, ZNF208, ZNF524, ZNF703, ZNF808, ZNF98, ZSCAN22
